GSE174498,GSE174500 5 V 8 ASPARAGINASE HUMAN
Homo sapiens, Enrichr library RummaGEO DrugPerturbations 2025

Study: GSE174498, GSE174500
Set type: genes differentially expressed after treatment with a drug or compound
Resource: https://rummageo.com/

Up-regulated or higher (932):
ZNF621, TOP1MT, NCAPG, DYSF, NOG, NLRP6, TRIM63, SLC2A9, ZNF490, SULT4A1, NR3C1, ZC3H6, PLEKHA5, LARS2, PI4K2A, PLCB1, HOMER2, SNX20, NRL, TSNARE1, NAV2, SLFN5, NIBAN3, FAM78A, SEMA3G,
XYLT1, SLC16A7, MCAM, PPP2R5C, TCF24, SLC29A2, GOLIM4, PCK2, NIPAL2, RORB, SAMHD1, ADCY7, ZBED2, MEF2A, SMPDL3A, NPAS2, EMID1, BPTF, OR2W3, EYA4, CYTH1, S100A11, ULK2, GPSM1, PSAT1,
ALDH1A2, TMTC2, GSAP, PRKAG2, LDLRAP1, PDPN, SLC1A4, SIPA1, ARTN, ZNF517, ARG2, MYO7A, TFCP2, KAT2A, CRACR2A, SPDYE15, TLR6, NECAB1, XPOT, LRRFIP2, MYD88, COMT, SHISA2, PRKAG1, MTERF3,
ZNF780A, VLDLR, TNFSF4, SLC12A8, MTHFD1L, MBNL1, ZNF273, SLC25A13, PAN3, LDLRAD4, IGLL5, SLC9B2, SMARCC1, RRS1, FPR2, PRL, NRXN3, TUBE1, GPR18, DPYSL3, PHF20L1, DCBLD1, TBC1D8B, S100A10, SBK3,
PPP1R3D, ZFHX3, SUSD3, NUAK2, TCL1A, SPDYE3, STXBP5L, PNMA8B, HEATR3, ELOVL6, RPSA2, ZFP3, PBX3, RIMBP3, VWA8, RABEP2, TTC38, PTGS1, C16orf54, TAGLN2, CHCHD4, TRHDE, CCDC169, NCOR2, ILDR2,
BASP1, ARFGEF1, SLC36A1, GYPE, OSBPL1A, HAAO, NFATC3, IL1RN, ITGA9, FGD2, ZNF600, HEBP2, KCNMB3, ARID4B, IRAG2, UEVLD, S100A6, MTARC2, ALDH3B1, C11orf87, NINJ2, ZNF572, ZNF566, DCAF5, POLL,
FBP1, ARSD, MAP4, RIPK3, LPXN, MYO7B, CCDC169-SOHLH2, ZNF711, PPM1K, SLC25A38, EBAG9, GTPBP10, CDPF1, HOXA10, CCL5, SMG9, GOLGA4, DEPDC1, RAD54L2, MED14, RHBDF2, METTL15, ZNF619, APOBEC3B, NEURL1B,
IFRD2, BBS12, ZNF19, MAN1C1, RORA, BCR, SLC45A1, NFATC2, PRRG4, INSM1, TCAIM, PRRC1, LRATD2, NCS1, TRIM58, MLYCD, LACC1, KHDC1, BCAT1, THADA, TPBG, CYREN, DPT, MAPKAPK3, NSUN5,
FAM117A, DUSP9, LYN, CAMK1D, NUDT12, ZNF223, NSMAF, ZNF222, TTPAL, RIMBP3C, AMN, PKDCC, PCSK6, GLDC, CCDC51, FCMR, ANGEL2, ARID5A, PCED1B, C1orf162, FAM91A1, CACNA1E, GABRD, FAM24B, TNFSF13,
ATP13A2, TWF2, ARHGEF5, SEMA4F, ACRBP, SPSB4, MEIS1, JCHAIN, WLS, LSP1, SYDE2, CASP1, SLC27A2, IL12RB1, JAZF1, GP9, MTMR10, HOXA9, MLH1, CTTN, SMIM15, CST7, IRAK3, CASP4, DNAJC12,
TEKT4, P4HTM, USP53, BMF, PYCR1, TLR4, HPSE, RDM1, SPAG1, FLG, ZRSR2, RNF152, DENND6B, LAMA2, FBXO32, SLC4A8, SHLD2, DALRD3, FUT7, SPART, PEX2, BSN, KCTD15, GXYLT1, DPYD,
TRIQK, RCC1L, AMMECR1, MTARC1, CLEC11A, ZHX2, ARHGAP21, SYS1, FCRLA, SLC35G1, TTC23, PIGB, IL16, AFF3, UROC1, NLRC5, BMP2K, PTPRR, ZNF282, MPZL3, ZNF221, CCDC149, MT1G, ZNF429, LDHC,
TMEM220, PRSS57, SYNJ2, STK10, LY9, PRKCSH, KRIT1, ZSCAN29, CCDC81, GATAD1, PANX3, ZCCHC2, TM6SF1, THG1L, CCDC154, NCOA2, CIDEB, CDC42BPB, TMEM192, ZNF322, RPA4, KRT80, CD180, SETD6, HSPB1,
FRMD4B, BCDIN3D, PRICKLE1, POLR3C, CYTIP, ITPKB, NME6, ISG20, PTCRA, GTF2IRD2B, CD96, MYO1F, TGFBR2, DST, RETN, TBC1D14, ADA2, PPFIBP2, CLMB, NUP210, ZNF791, ITGAV, GIN1, LIMS2, ARIH2,
STAP1, RHOH, FBLN7, ARHGAP22, BTBD6, GALNT6, KIF24, FLNB, ROBO3, SACM1L, STIM1, ZNF28, CRISPLD1, STPG1, CCDC66, PTCD1, ESAM, WNT10B, SLMAP, FBXL16, HES6, C2CD2L, OXR1, VAMP8, MANEAL,
RAB34, LINC02798, VWA1, PCDHGA5, HOXC6, ALPK1, IL33R, MON1A, CCDC71, MTX2, METTL8, AARS1, TMEM71, EEF2K, TMEM196, MTG2, NEK8, BAZ1B, TEDC1, LIN28B, CACNA2D4, SLC7A7, BEND6, SPNS3, GTF2H2C_2,
PYROXD1, IL9R, ASB2, SHMT2, TRAIP, TENT5A, TMEM181, NME5, TUNAR, ADAMTS17, SPRED1, NCOA7, C8orf88, RTP3, ARHGEF3, KLRF1, CYB561D2, NFIB, AKIP1, BIN1, FMNL3, KIAA1614, THNSL1, MEGF6, DENND1C,
LY86, LAMP5, LILRB2, TRPS1, LIPC, PLA2G4A, SNX10, EXPH5, MT1X, ABTB3, ARFIP1, ADAM10, ANKLE1, SDSL, C17orf67, NINJ1, PTPMT1, CFAP45, ZAP70, TSLP, C11orf24, RADX, MELTF, EPS8, RPH3AL,
TCEAL9, ZNF445, ABHD4, HERPUD1, ZNF227, CBR1, STXBP5, SETD2, DPEP2, ZNF41, PARVG, ZNF503, ZNF165, ELL3, HELB, IGFBP7, SEMA4D, CD44, CXXC5, P2RY1, GPR82, PPP1R21, PDLIM1, EVA1B, CLEC14A,
PPFIA1, CD72, IFNLR1, ACOT11, NBDY, MDFIC, MUC21, SLC6A20, AGA, TCF12, WNK1, TNIK, SEPSECS, VPREB1, KICS2, RAB30, ACTR8, CHST2, KCNK10, ZBTB40, STAMBPL1, LGR4, ZNF570, VAT1L, CLEC2D,
CPSF4, C1QTNF5, TLR10, CD37, SLC6A9, DUSP22, VPS13B, QPCT, CTSZ, SNCA, DIAPH2, KCNQ5, GFI1B, CPEB2, ABCD2, FA2H, IFITM2, PARS2, ZFP41, COTL1, TRIM72, CD19, ORC5, EFCC1, BLTP3A,
PUS7, STARD5, ARHGEF12, CNOT6L, FN1, NKG7, POMZP3, SESN1, CYSTM1, HEMK2, GPM6B, RHOBTB3, FAM177B, IGF2BP2, IPMK, ABCB4, TTPA, IRAK2, SORCS2, WDR91, CARNS1, AGL, IKZF3, ECPAS, HSH2D,
RRP8, RSBN1L, DHCR24, DNAH1, SOX4, B4GALNT3, PTGDR2, ADPRHL1, CPNE8, ZNF470, CRACR2B, TRIM4, LPAR5, DYNC2H1, RUNX2, SLC2A6, KNDC1, SLC39A4, ANKRD65, AGPAT4, SCT, LMX1A, ZFAT, UNC13B, SMAGP,
CARD9, TDRKH, ITPKA, GSTM1, FMN1, ZFAND2B, LILRB4, TMBIM1, ZNF398, C11orf21, CTPS2, KCNK9, DUSP2, ITGB5, IRF8, MINPP1, BORCS6, TMEM140, TPD52, ZNF296, USP40, DPCD, LGR6, TMX4, CCDC69,
IFT172, NBPF3, LSM8, TMEM44, PLEKHF1, CAMK2D, PAX5, IP6K1, OTUD1, FCER2, GPT2, WAPL, ALKBH8, WARS1, FAIM, TNFSF8, STC2, KLHL32, PTGER4, PLXNC1, SPON2, MAP7, ERBB2, PABPC1, NELL2,
MYLK2, PRKRIP1, NUDT19, MPEG1, IRF2BP2, ADARB1, TESK1, ZC2HC1A, TREML2, ARHGEF6, AACS, CDHR3, BIK, DENND3, RGPD8, FBXO4, SLC36A4, GBGT1, RAB11FIP4, GPR65, MT1F, BMP8B, KIAA0930, ALAS1, LMO2,
SRGN, TNFSF13B, BIN2, HRNR, CSKMT, NLRP3, ITGA5, RIN1, CAPN3, ARHGAP18, EPB41L5, DTD1, MTO1, IFRD1, ZNF530, SPDYE13, TRAF3IP2, BCAS4, SLC9A8, ZNF107, PRAG1, RNF19A, DTX2, FBLN1, ZNF33A,
TAF4B, ANKRD27, KDM6A, ZDHHC21, CHI3L2, KHDC1L, PCNX2, CCN2, TBX18, POGLUT2, CA5B, MRM1, TOR4A, SCML4, CCL28, THAP5, ZNF521, PAIP2B, ZBTB14, KLRK1, RAB31, B3GALNT1, HTRA3, HIVEP2, AMOTL1,
GALC, FYCO1, ZNF585A, CD244, KIF21B, TTC39C, CNKSR3, ASTL, OR2B6, COL14A1, USP45, LCA5, MCOLN2, POLR3B, KLF9, ZNF197, CCNA1, H4C15, PWWP2B, STK38L, USP19, RIMS3, HLX, WDR35, OCA2,
HDGFL3, SMOC1, GUCY1A1, VILL, FGF9, STEAP3, DNAJC6, ETV6, GOLT1A, ZC3H8, ADGRG7, CCPG1, PKIA, ZNF319, PHETA2, ZNF234, IRF4, FBXO25, PRELID3A, PHYHD1, ATP8B4, NARS2, PIK3CG, TMC6, RASSF1,
PTPN6, PTCH1, LRRC58, ANGPT4, LMO4, DAD1, IRAK1BP1, SGCB, STOML1, DNAJA3, TES, FSD1, LTK, ELAPOR2, TLR9, WARS2, MORC4, SPATA12, TIFA, MT1H, PTPRB, ATXN7L1, TMSB15B, ADGRG5, SPDYE10,
S100A4, TMIE, MYO1D, ZNF525, EVPL, CEACAM21, MIGA2, STX1A, CBY3, GIMAP1, MAFG, ZNF623, TMCO4, ITGAL, CACHD1, GSDME, KLHL2, RIPK2, MEIS2, PLTP, KIAA0040, ZNF425, TWIST1, CETP, SPATC1,
SRPK3, USP4, ARPP21, CRYBG3, LPAR1, C1orf115, INO80C, HRH2, CD48, FERMT3, LPIN2, SP140L, DENND2D, RMDN2, KLRC4-KLRK1, JAML, SLC10A6, DOCK11, NUDT6, SIGLEC10, CLEC17A, TRIM68, SIRT7, RALB, PITPNM2,
ASIC2, GOLGA8N, RIOX2, F8A2, F8A3, CUZD1, LCN8, F2RL3, SORD, DDIT3, TASL, GPC6, DEPP1, ZNF33B, FGD3, RHOU, SH3BGRL2, TAOK3, GCNT2, ATRIP, SLC2A13, PROM1, BET1L, TBC1D10C, SLC15A4,
HOXA7, RRP9, TPH2, ZBTB18, DGKE, CREB5, SLC25A6, MGST2, ST6GAL1, SLAMF1, PDE12, STBD1, GMNN, TLR7, LRRC8D, SH2D2A, INKA1, PDE7A, NRP1, PCBD1, ORAI2, PERCC1, PTPRC, GTPBP6, RCOR3,
CSPG4, IL17RB, SPPL2B, PTPN12, IRF5, DHX30, EDA2R, SLC40A1, CEBPA, SLC9B1, MARK1, MACROD2, TRAPPC14, ARHGAP42, SNTB1, PRKCD, ZNRF1, GATA3, H2BC4, PEX12, CDC42EP3, SERPINB1, MTIF2, TRIM8, ANKRD18B,
CDKN1B, PTPRCAP, L3MBTL4, PRSS12, TBC1D8, CSF1R, CYRIA, VDR, CCDC187, EXOG, PIR, ACSL1, GALNT8, STAT5A, ZC3H12C, DAPP1, FAM151A, CD7, GLI2, SMIM29, PLCL1, REV3L, GTSF1, SEPTIN10, METAP2,
AVEN, ZFTRAF1, DCLRE1C, LGI2, COL23A1, PPP1R16B, ZNF641

Down-regulated or lower (1286):
ABCA1, ABCA3, ABCA4, ABCB6, ABCC5, ABCD3, ABCE1, ABHD3, ABHD8, ABI2, ABR, ABRACL, ACBD4, ACBD7, ACCS, ACER2, ACP6, ACSS2, ACTN1, ACVR2B, ADAM11, ADAMTS7, ADAP1, ADD1, ADGRA2,
ADGRA3, ADGRB2, ADGRL1, ADGRL3, ADM, AFF2, AGAP1, AGAP3, AGK, AGPAT1, AGPAT3, AGRN, AHNAK2, AK7, AKAP12, ALDH3A2, ALDH7A1, ALKBH3, ALOX5, AMDHD2, AMOTL2, ANGPTL2, ANKRD13D, ANKRD24, ANKRD30BL,
ANKRD9, ANKS6, ANLN, ANO1, ANO2, ANO8, ANTXR2, AP1S1, APCDD1, APLP1, APOL1, APP, AQP5, ARAP1, ARAP3, ARB2A, ARFGAP1, ARFGEF3, ARHGAP24, ARHGAP39, ARHGAP44, ARHGAP9, ARHGEF17, ARHGEF18, ARHGEF2,
ARHGEF4, ARHGEF7, ARHGEF9, ARL17B, ARMH4, ARRB1, ARRDC2, ARRDC5, ARVCF, AS3MT, ASB1, ASB12, ASIC1, ASNS, ATG16L1, ATP7A, ATP7B, ATP8A1, ATP8B2, ATPSCKMT, ATRX, ATXN1L, AVL9, AXIN2, B3GNT9,
B4GALT6, B9D1, BACH2, BAIAP2, BAZ2B, BBS1, BCAS3, BCAT2, BCHE, BCL11B, BCL2L1, BCL3, BEST3, BICD2, BIRC7, BLVRA, BMP2, BNIP5, BRSK1, BRWD3, C14orf132, C19orf18, C1D, C1GALT1, C1orf226,
C1orf54, C1R, C21orf58, C4orf46, C6orf120, CA2, CABLES2, CACNA1A, CACNA2D1, CACNG6, CADM4, CALCOCO1, CALM3, CALML4, CALN1, CALU, CAMK2N2, CAMKV, CAND2, CAPN2, CASKIN1, CASP7, CASTOR2, CAV1, CAV2,
CAVIN4, CBFA2T3, CBX2, CBX5, CBX6, CBX8, CCDC14, CCDC163, CCDC74B, CCDC85C, CCDC88A, CCM2L, CCND1, CCND2, CCNE1, CCNJL, CCNL1, CCT6A, CCZ1B, CD247, CD40, CD46, CD52, CD74, CD79B,
CD83, CDC42EP4, CDC42EP5, CDCA7L, CDIP1, CDK20, CDKN1C, CDR2L, CELF5, CEP152, CEP170B, CERS1, CERS4, CES3, CFAP20DC, CGN, CHLSN, CHSY3, CIB2, CIRBP, CKAP4, CLCC1, CLCN7, CLIC5, CLPB,
CMTM4, CNNM4, CNPY1, CNTLN, COL27A1, COL4A1, COL4A2, COL9A3, COLEC12, CORIN, CORO2A, CORO6, COX19, COX7B, CPPED1, CPT1A, CPZ, CRACD, CRAT, CRELD2, CRMP1, CSNK2A2, CSRNP1, CST3, CSTF2T,
CTC1, CTHRC1, CTIF, CTNNA1, CTSL, CUL3, CUL9, CYB5R2, CYBB, CYCS, CYP4V2, CYP51A1, CYSLTR1, CYTH3, CYTH4, CYTL1, DAB2, DACT1, DBN1, DBNDD1, DBNL, DCHS1, DCHS2, DCPS, DDIT4L,
DDR1, DDX24, DDX3X, DDX5, DEF8, DGKQ, DHCR7, DHDH, DIAPH1, DIP2A, DIP2C, DIRAS1, DLGAP2, DLL1, DLL4, DMPK, DMWD, DNAAF3, DNAAF5, DNAH11, DNAJB1, DNAJC15, DNASE1, DNMT3A, DOC2A,
DOCK10, DOCK9, DPY19L1, DRC8, DRC9, DSC3, DSEL, DSG2, DTX1, DUSP15, DUSP28, DUSP6, DYRK3, E2F1, E2F6, EBF4, ECE1, EDARADD, EEF1A2, EFEMP1, EFNA2, EFNB1, EFNB2, EGR1, EGR3,
EHD2, EI24, EID1, EIF2AK1, EIF3B, EIF4EBP2, ELFN1, ELFN2, ELMO1, ELMOD2, ELOVL2, EMC10, EML1, EML5, EMP2, ENAH, ENGASE, ENOSF1, ENPP4, EPB41L1, EPB41L2, EPHA7, EPHB2, EPHB4, EPHX1,
EPHX4, EPOP, EPOR, ERAP2, ERCC6L, ERI2, ERO1B, ERRFI1, ETV4, ETV5, EVC, EVC2, F2R, F8A1, FADS2, FAHD2A, FAM131B, FAM13A, FAM168A, FAM168B, FAM171A1, FAM171A2, FAM20C, FAM219B, FAM229B,
FAM241A, FAM47A, FAM89A, FANCG, FARP1, FASN, FAT4, FATE1, FBF1, FBN2, FBN3, FBXL18, FBXO21, FBXO9, FCHO2, FCSK, FEM1C, FERMT2, FGD1, FGD6, FGF18, FGFR1, FHIT, FIGNL1, FKBP1A,
FKBP4, FLT1, FLT4, FN3KRP, FNDC5, FOSB, FOXD1, FOXF1, FOXK1, FOXO4, FRG2B, FRG2C, FRMD6, FST, FSTL5, FTO, FZD1, G3BP2, GAA, GABRA3, GABRA4, GABRB1, GADD45B, GADD45G, GALNT12,
GAN, GAPT, GARIN5A, GAS2L1, GBA3, GDPD5, GET1, GET4, GFOD1, GFPT2, GGA2, GGACT, GIMAP4, GIPC3, GJD3, GK5, GLCE, GLI3, GLIS2, GLIS3, GLS2, GLTP, GMFB, GNA11, GNG11,
GNG2, GOLGA6L9, GOLGA8A, GOLGA8B, GPAM, GPC1, GPC4, GPD1L, GPR137B, GPR142, GPR146, GPR158, GPR161, GPR3, GPRASP1, GPRASP2, GREB1, GRIK5, GRK4, GSC, GSK3B, GSPT2, GYG2, H1-1, H2AJ,
H2AZ2, H3C7, HBS1L, HCK, HCST, HDAC2, HDAC4, HDAC7, HERC5, HEYL, HID1, HILPDA, HIP1, HLA-DMA, HLA-DMB, HLA-DPA1, HLA-DRA, HLA-DRB1, HLA-DRB3, HMGCR, HMGXB4, HMX2, HNRNPA0, HNRNPA2B1, HNRNPLL,
HOMER2, HOMER3, HOXA13, HOXA4, HOXB9, HPS4, HS3ST3B1, HS6ST2, HSPA2, HSPA5, HSPA8, HTR7, HUS1, ICAM4, ICAM5, ID2, IDI1, IER2, IER3, IER5L, IFFO2, IFT81, IFTAP, IGF2BP1, IGFBP4,
IGFN1, IGSF10, IGSF3, IL12A, IL15RA, IL17RC, IL27RA, INHBA, INSIG1, INSR, INTS15, IRS2, IRX1, IRX3, IRX5, ISG15, ISM1, ISM2, ISYNA1, ITGA6, ITGAM, ITPR3, JAKMIP2, JMJD6, JMY,
JPH2, JPT1, JUP, KALRN, KAZN, KBTBD2, KBTBD7, KCNA2, KCNA6, KCNAB3, KCNH8, KCNJ11, KCNJ16, KCNJ2, KCNJ4, KCNK12, KCNMB4, KCNN1, KCNN4, KCNQ1, KCNS3, KCTD10, KDELR2, KDM1A, KDM5B,
KHDRBS3, KIAA0232, KIF1B, KIF26A, KIRREL1, KLF10, KLF11, KLF12, KLF13, KLF15, KLF5, KLHDC9, KLHL13, KPNA5, KRT9, KRTAP17-1, LACTB2, LAIR1, LAMA4, LAPTM5, LARGE1, LARGE2, LASP1, LASP1NB, LBR,
LDB2, LDLR, LFNG, LGALS8, LGMN, LHFPL2, LHX2, LIF, LIG4, LLGL1, LMBR1, LMNA, LMTK1, LMTK3, LOC102724428, LONP1, LPAR6, LRFN3, LRP12, LRRC14B, LRRC26, LRRC3, LRRC3B, LRRC4B, LRRC8A,
LTA, LTB, LTBP1, LUZP1, LZTFL1, LZTS2, MAF, MAFA, MAFK, MAGED1, MAGED4, MAGEH1, MAGEL2, MALSU1, MAMLD1, MAN1A1, MAP1B, MAP3K15, MAP3K21, MAP3K6, MAP4K2, MAP4K5, MAP7D3, MAPK13, MAPKAP1,
MAPT, MARCHF2, MARCHF6, MATCAP1, MATCAP2, MB21D2, MBTD1, MCF2L2, MCL1, MCM3AP, MCTP2, MDFI, MDGA1, MDGA2, MDK, MECOM, MED12L, MEGF8, MEX3A, MFAP2, MIB1, MICOS10-NBL1, MIDN, MIER2, MILR1,
MKRN3, MLLT11, MLXIP, MMP1, MMP12, MMP15, MN1, MNMIP1, MORC2, MOV10, MOXD1, MPLKIP, MRAS, MRC2, MRPL32, MRPL42, MRPS17, MRPS21, MSANTD3-TMEFF1, MSMO1, MSR1, MTCH1, MTHFD2L, MTMR4, MTMR9,
MTSS2, MX1, MX2, MXD3, MXRA7, MYADM, MYCN, MYH10, MYLK, MYO18B, MYO1B, MYO1E, MYO1G, MYO5C, MYO6, MYOCD, N4BP2L2, NABP1, NANOS3, NANP, NASP, NAXD, NBEA, NBPF15, NBPF26,
NCAM2, NCKAP1, NCLN, NCOA3, NCR3LG1, NDFIP1, NDFIP2, NDRG3, NDST1, NECAB3, NECTIN2, NEDD4L, NEIL1, NEK6, NEO1, NETO1, NEUROG2, NFATC4, NFE2L3, NFIA, NFIL3, NFIX, NFKBID, NFYA, NIBAN1,
NIBAN2, NKAIN4, NKD2, NKX1-2, NKX2-3, NKX6-1, NLRP2, NOD1, NOL4, NOTCH2NLR, NPDC1, NPR1, NPR2, NPY, NR4A1, NR4A3, NR6A1, NRARP, NRBP2, NRTN, NSUN7, NT5C1A, NT5DC2, NTF3, NTN1,
NTNG2, NUDCD3, NUDT9, NUFIP2, NUP42, NUP62, NXN, NYNRIN, OAS3, OAT, OBSCN, OBSL1, OGDH, OLIG1, OLIG2, OPLAH, OR5P2, OSBPL10, OTOG, OTUD3, OTUD7B, OTULINL, OVCH2, P3H4, P3R3URF-PIK3R3,
PABPC4L, PABPN1, PALLD, PALM, PALS2, PANX1, PAPOLB, PARP9, PBX2, PBXIP1, PCCA, PCDH10, PCDH18, PCDH8, PCDH9, PCDHGB2, PCED1A, PCGF2, PCLO, PCSK5, PDE10A, PDE4A, PDE6B, PDK3, PDLIM4,
PDLIM7, PDXK, PDXP, PEAK1, PECR, PEG10, PERP, PEX6, PFKFB3, PFN2, PGAP1, PHF14, PHOSPHO1, PID1, PIEZO1, PIK3R3, PIK3R5, PIKFYVE, PIM2, PIM3, PITX1, PKN3, PKP3, PLAUR, PLCB3,
PLCD3, PLCG1, PLEK, PLEKHA7, PLEKHG4B, PLIN2, PLK2, PNMA1, PNMA3, PNPLA7, POFUT2, POMGNT2, POMT1, POU3F2, POU4F1, PPFIA3, PPFIA4, PPIA, PPP1R18, PPP2R5D, PPP4R4, PPP6R2, PRAC2, PRAME, PRDM7,
PRDM8, PRKAB2, PRKCA, PRKCB, PRKD3, PRPF40B, PRR29, PRR36, PRRT4, PRUNE2, PRXL2A, PRXL2B, PSKH2, PSMG3, PTGDR, PTK2, PTK7, PTMS, PTP4A3, PTPN11, PTPRD, PTPRE, PTPRF, PTPRG, PTPRJ,
PTPRK, PTPRM, PURB, PWP2, PXDC1, PXDN, PXMP2, PYGL, QRICH2, RAB11FIP5, RAB39B, RAB3IL1, RAB6C, RAB6D, RADIL, RAG1, RAG2, RALGAPA2, RANBP6, RAP1GAP, RAPH1, RARG, RASD1, RASD2, RASSF8,
RBBP4, RBBP6, RBFOX2, RBM11, RBM4, RCAN1, RCAN2, RDH13, REEP6, RELT, RENBP, RERGL, RFX3, RGMA, RGMB, RGS9BP, RHOC, RIPK4, RNASEH2A, RNF130, RNF150, RNF182, RNF213, RNF24, RNF4,
RNF43, RNFT2, RPL39L, RPL9, RPP25, RPS6KB2, RRAGD, RRBP1, RTL6, RTL8A, RTN2, RUBCNL, RUSC2, RXRA, RYK, S1PR3, SALL1, SALL2, SATB1, SBNO1, SCAI, SCAND3, SCARF1, SCD5, SCN4A,
SDK1, SDK2, SEC11C, SEC14L3, SEMA4C, SEMA6A, SEMA6B, SEPTIN3, SEPTIN5, SEPTIN7, SEPTIN8, SERPINB6, SERPINB9, SERPING1, SESN3, SETBP1, SFXN1, SGCE, SGSH, SH2D4B, SH3PXD2B, SH3RF1, SH3RF3, SHANK3, SHC3,
SHOX2, SHPK, SHROOM3, SIGLEC15, SIPA1L3, SIRPA, SIX4, SIX5, SLC12A7, SLC16A9, SLC17A7, SLC19A1, SLC22A23, SLC25A16, SLC25A27, SLC25A28, SLC25A29, SLC25A4, SLC26A11, SLC27A3, SLC27A6, SLC29A4, SLC2A8, SLC30A1, SLC30A3,
SLC30A4, SLC35E3, SLC38A3, SLC38A5, SLC39A10, SLC47A1, SLC48A1, SLC51A, SLC6A19, SLC6A6, SLC6A8, SLC8A1, SLC9A7, SLC9A9, SLCO1B1, SLCO4A1, SLIT2, SLITRK5, SMC5, SMIM10L2B, SMIM17, SMIM3, SMIM44, SMN2, SMOX,
SMPD1, SNRPN, SNTA1, SNURF, SNX13, SNX8, SOBP, SORBS2, SOX1, SOX11, SP4, SPATA2L, SPATC1L, SPC24, SPEF2, SPEG, SPEM2, SPRY2, SPTA1, SPTBN1, SRC, SRD5A1, SREBF1, SRSF1, SRSF5,
SS18L1, SSBP3, SSU72, ST3GAL2, ST3GAL5, ST6GALNAC3, ST8SIA5, STAC, STARD3NL, STAT2, STAT3, STEAP1B, STK32B, STON2, STT3A, STX10, SULT2B1, SUN1, SUOX, SV2A, SWT1, SYNE3, SYNGR1, SYNPO, SYT3,
SYTL2, TAF7, TAFA1, TANC1, TARBP1, TAX1BP1, TBC1D3D, TBC1D3I, TBC1D9, TBL1X, TCF7L2, TCIM, TDG, TEAD4, TENM4, TERT, TESK2, TET1, TFDP2, TFPI, TFRC, TGFB1, TGFBR3L, THBD, THBS3,
THRA, THSD7A, TIAM2, TIGD7, TIMM10B, TIMP2, TIPARP, TLCD3A, TLCD5, TLE1, TLE2, TLR2, TLR3, TM7SF2, TM7SF3, TMCC2, TMED10, TMEM106B, TMEM120B, TMEM150C, TMEM169, TMEM178A, TMEM178B, TMEM200C, TMEM237,
TMEM38A, TMEM38B, TMEM51, TMEM59L, TMEM94, TMOD2, TNF, TNFAIP2, TNFAIP3, TNFRSF10A, TNFRSF10B, TNFRSF14, TNFRSF21, TNK1, TNNT1, TNS1, TP53I3, TP53INP1, TP53TG3F, TP63, TPMT, TRA2A, TRA2B, TRAF3, TRERF1,
TRIB1, TRIM46, TRIM9, TRNP1, TRO, TRPC4, TRPM4, TSHZ3, TSPAN15, TSPAN4, TSPAN5, TSPAN9, TSPOAP1, TSPYL1, TSPYL4, TSPYL5, TTC21A, TTC3, TTC31, TTC39B, TTC7B, TTC9, TTYH2, TUSC3, TWF1,
TYW2, UACA, UBE2E2, UBE2G2, UBE2J1, UBQLN2, UFD1, UHRF1, ULBP1, UNC13A, UNG, UQCC2, URGCP, USP22, USP32, USP42, USP46, UST, UTP3, UXT, VAMP5, VANGL2, VAV3, VIPR2, VMA21,
VPS37D, VPS41, VPS45, VWA3B, VWA5B2, WASF2, WBP2NL, WDCP, WDFY3, WFS1, WHRN, WNK3, WRAP53, WSB2, XKR5, XPO1, YES1, YKT6, YOD1, ZAN, ZBTB20, ZBTB21, ZBTB4, ZBTB46, ZBTB5,
ZBTB7A, ZBTB8A, ZC3H12A, ZC3HAV1, ZDHHC19, ZFP28, ZFP92, ZFTA, ZFYVE21, ZIC2, ZIK1, ZIM3, ZMAT3, ZMYM3, ZNF12, ZNF121, ZNF134, ZNF141, ZNF256, ZNF274, ZNF281, ZNF329, ZNF347, ZNF35, ZNF358,
ZNF367, ZNF418, ZNF43, ZNF467, ZNF492, ZNF512B, ZNF514, ZNF528, ZNF536, ZNF544, ZNF555, ZNF582, ZNF606, ZNF608, ZNF610, ZNF615, ZNF618, ZNF664, ZNF667, ZNF681, ZNF697, ZNF717, ZNF718, ZNF721, ZNF726,
ZNF737, ZNF772, ZNF793, ZNF8, ZNF827, ZNF829, ZNF90, ZNG1A, ZNG1E, ZSCAN18, ZSWIM5
